# TAK-733_H4

Organism: Homo sapiens
Source: Harmonizome dataset Tahoe Therapeutics Tahoe 100M Perturbation Atlas
Set type: drug perturbation
Association: gene-drug perturbation associations by differential expression of gene following drug perturbation
Measurement: gene expression by RNA-seq

TAK-733 perturbation in H4 cell line (Tahoe Therapeutics)

Increased expression (100):
- COL6A3 (collagen type VI alpha 3 chain)
- NDRG1 (N-myc downstream regulated 1)
- VEGFA (vascular endothelial growth factor A)
- PLEC (plectin)
- PLOD2 (procollagen-lysine,2-oxoglutarate 5-dioxygenase 2)
- GBE1 (1,4-alpha-glucan branching enzyme 1)
- MYH9 (myosin heavy chain 9)
- EEF2 (eukaryotic translation elongation factor 2)
- TGFBI (transforming growth factor beta induced)
- FLNA (filamin A)
- HSP90AB1 (heat shock protein 90 alpha family class B member 1)
- HIVEP2 (HIVEP zinc finger 2)
- P4HB (prolyl 4-hydroxylase subunit beta)
- PABPC1 (poly(A) binding protein cytoplasmic 1)
- COL5A1 (collagen type V alpha 1 chain)
- HYCC1 (hyccin PI4KA lipid kinase complex subunit 1)
- STC1 (stanniocalcin 1)
- HSPA8 (heat shock protein family A (Hsp70) member 8)
- FAT1 (FAT atypical cadherin 1)
- HNRNPA1 (heterogeneous nuclear ribonucleoprotein A1)
- MAD1L1 (mitotic arrest deficient 1 like 1)
- LOC112694756 (uncharaterized LOC112694756)
- NFE2L1 (NFE2 like bZIP transcription factor 1)
- TIPARP (TCDD inducible poly(ADP-ribose) polymerase)
- BNIP3 (BCL2 interacting protein 3)
- SFTPA2 (surfactant protein A2)
- SAMD4A (sterile alpha motif domain containing 4A)
- SMAD3 (SMAD family member 3)
- C1S (complement C1s)
- DTNA (dystrobrevin alpha)
- BACE2 (beta-secretase 2)
- APLP2 (amyloid beta precursor like protein 2)
- OR51B5 (olfactory receptor family 51 subfamily B member 5)
- IGFBP3 (insulin like growth factor binding protein 3)
- NEDD4L (NEDD4 like E3 ubiquitin protein ligase)
- RPL3 (ribosomal protein L3)
- SLC2A1 (solute carrier family 2 member 1)
- PDLIM5 (PDZ and LIM domain 5)
- SIPA1L1 (signal induced proliferation associated 1 like 1)
- APP (amyloid beta precursor protein)
- INTS6 (integrator complex subunit 6)
- SLC7A5 (solute carrier family 7 member 5)
- RUNX1 (RUNX family transcription factor 1)
- HUWE1 (HECT, UBA and WWE domain containing E3 ubiquitin protein ligase 1)
- PPP1R15A (protein phosphatase 1 regulatory subunit 15A)
- NFE2L2 (NFE2 like bZIP transcription factor 2)
- HIPK2 (homeodomain interacting protein kinase 2)
- WLS (Wnt ligand secretion mediator)
- HDAC9 (histone deacetylase 9)
- ZNF160 (zinc finger protein 160)
- GLCCI1 (glucocorticoid induced 1)
- EXT1 (exostosin glycosyltransferase 1)
- DSCAM (DS cell adhesion molecule)
- B2M (beta-2-microglobulin)
- P4HA1 (prolyl 4-hydroxylase subunit alpha 1)
- LENG8 (leukocyte receptor cluster member 8)
- AHRR (aryl hydrocarbon receptor repressor)
- PICALM (phosphatidylinositol binding clathrin assembly protein)
- E2F7 (E2F transcription factor 7)
- ARRDC3 (arrestin domain containing 3)
- GYS1 (glycogen synthase 1)
- NEDD4 (NEDD4 E3 ubiquitin protein ligase)
- CEMIP2 (cell migration inducing hyaluronidase 2)
- CTSB (cathepsin B)
- C1R (complement C1r)
- CALN1 (calneuron 1)
- AGPAT5 (1-acylglycerol-3-phosphate O-acyltransferase 5)
- IL6ST (interleukin 6 cytokine family signal transducer)
- EHBP1L1 (EH domain binding protein 1 like 1)
- SET (SET nuclear proto-oncogene)
- NR3C1 (nuclear receptor subfamily 3 group C member 1)
- ITGB3BP (integrin subunit beta 3 binding protein)
- GNPDA1 (glucosamine-6-phosphate deaminase 1)
- NGLY1 (N-glycanase 1)
- FAM219A (family with sequence similarity 219 member A)
- IMMP2L (inner mitochondrial membrane peptidase subunit 2)
- MGAT5 (alpha-1,6-mannosylglycoprotein 6-beta-N-acetylglucosaminyltransferase)
- BRD2 (bromodomain containing 2)
- NPAS2 (neuronal PAS domain protein 2)
- PGM3 (phosphoglucomutase 3)
- HLA-B (major histocompatibility complex, class I, B)
- BNIP3L (BCL2 interacting protein 3 like)
- HDAC4 (histone deacetylase 4)
- SLC4A7 (solute carrier family 4 member 7)
- TLN1 (talin 1)
- SHB (SH2 domain containing adaptor protein B)
- MB21D2 (Mab-21 domain containing 2)
- ELL2 (elongation factor for RNA polymerase II 2)
- ANK2 (ankyrin 2)
- FUS (FUS DNA/RNA binding protein)
- RACK1 (receptor for activated C kinase 1)
- SEPTIN9 (septin 9)
- EIF4A2 (eukaryotic translation initiation factor 4A2)
- MACF1 (microtubule actin crosslinking factor 1)
- TAF1 (TATA-box binding protein associated factor 1)
- HYOU1 (hypoxia up-regulated 1)
- EIF4G1 (eukaryotic translation initiation factor 4 gamma 1)
- PTGS2 (prostaglandin-endoperoxide synthase 2)
- DGKI (diacylglycerol kinase iota)
- EPHA6 (EPH receptor A6)

Decreased expression (100):
HSPA5, TMSB10, FN1, VIM, ZC3HAV1, TPM4, AHNAK, CXCL8, SEMA3A, FTL, MAP1B, SBF2, LOX, NUCKS1, KCNQ5, RTN4, TOP2A, HSP90B1, SMC4, GARS1, PTMA, TAS2R14, NLGN1, GRB10, VMP1,
ALCAM, SLC7A11, CENPF, MKI67, GNAS, PDE4D, PMAIP1, LMAN1, NALF1, SPAG9, NAV3, TAX1BP1, ANLN, WARS1, SH3KBP1, SMURF2, CENPE, RPLP1, DIAPH3, OSMR, IQCJ-SCHIP1, S100A6, STK17A, SEMA5A, NSD2,
NAV1, LCORL, JMJD1C, ARHGAP24, TPX2, ARL6IP1, NF1, MAP4, HIP1, RAI14, AVL9, ENO1, TPT1, AKT3, NIPBL, PARP14, CALM2, ASPM, AKAP12, SYT1, RPLP2, DDX60, RPS24, CDC27, RBM25,
MAP4K4, YWHAZ, NAV2, ZMYND8, RIGI, SEPTIN7, KIF14, BICD1, ZFAND3, WSB1, LGALS1, SCLT1, PTPRG, TUBB, KPNB1, DGKD, CAVIN1, ECT2, PDIA4, PRR11, BMERB1, USP34, ATXN1, TXNRD1, ASH1L
